Gene set: LJP007 HCC515 24H-AT7867-10
Species: Homo sapiens
Database: Enrichr library LINCS L1000 Chem Pert
Set type: genes differentially expressed after treatment with a drug or compound
Resource: https://clue.io/

Up-regulated or higher (108):
CST4, HSD17B11, FN1, LDLR, HTATIP2, RNF11, ZNF274, MAN1A1, DEPTOR, SNHG32, HSPA1A, HSPA6, HLA-DQA1, CST1, WDTC1, ASMTL, TALDO1, SFN, CEACAM6, NEU1, AKR1B10, ASNS, AKR1C3, ATOX1, MERTK,
CD52, CFD, NPC1, P2RX1, PDZK1IP1, EYA1, GCNT3, PYCR1, ATP2B1, PERP, SQSTM1, RCN1, DHCR24, FADS1, LCN2, HMGCR, SC5D, NUPR1, SLC44A4, PRUNE2, RHOB, POLD4, AAMDC, TIPARP, MSMO1,
GOLM1, PINK1, HMOX1, GPX4, HMGCS1, ALDH3A2, CA12, TSC22D3, VAT1, LAMP2, RAB13, CTNNA1, IDS, MAGED2, ARHGEF3, PGGHG, F13A1, GREM1, ME1, NQO1, ABHD4, KLF2, TKT, GPX2, FOXO3,
TCTA, FHL1, CARS1, SLC7A11, PBXIP1, SQLE, AGR2, XIST, WFDC2, AOPEP, HSPB8, HBB, CITED2, SHC1, CES1, CST2, MAP1B, TXNIP, BPIFA1, WDR45, HPGD, CTSA, YPEL5, TPP1, WIPI1,
TFPI, MAP1LC3B, RAB4A, CSTA, CXCL5, TXNL4B, CLEC11A, MXI1

Down-regulated or lower (154):
MCM5, SRSF7, RGS2, NCAPG, TACC3, CDC42, MCM10, CCL2, GFAP, TOP2A, RPS4Y1, HLA-DQB1, TUBG1, HSPD1, FABP5, CDC7, RFC4, CXCL14, HELLS, TYMS, TPM1, CENPA, ASPM, SMC2, PLAT,
FABP7, SLBP, LMO4, DHFR, USP1, TMEM176A, TFDP1, ASF1B, TRIP13, FEN1, HAT1, CDC20, PBK, SRI, SMAD1, NR2F1, YKT6, POLE2, FANCI, PLK1, SUV39H1, FAM107A, PRC1, PLAGL1, IGFBP7,
PDGFRA, SCG5, CHIC2, RFC2, CENPU, CDKN3, ZWINT, LHX2, DSCC1, TFAP2A, POSTN, CD83, EXOSC9, DNAJC9, F3, CDC25A, NEMP1, BARD1, KCTD12, NUP210, KRT17, SMC4, WEE1, NMU, KIF15,
PNP, FOXM1, LMNB1, CA2, MCM2, PSD3, CDKN2C, PPIC, FRZB, TUBB, LOC100505650, PCNA, SPRY2, NSD2, RCAN1, ZIC1, DLGAP5, RBP1, GBP1, FGFR3, PNMA8A, TFRC, BUB1, MCM7, MCM4,
COL1A2, CCNA2, RRM2, TAGLN, MELK, EMG1, HMGB2, CSE1L, PAICS, CDC45, ZNF22, MSH2, HSD17B2, NCAPH, HLA-DQA1, RAD54B, IRF8, PADI2, HERC5, SLC16A1, DDX3Y, VRK1, RAD51AP1, SLC75A1, CDCA4,
AURKA, EFEMP1, RFC3, GINS2, ARL4C, CCNF, DBF4, BMP7, CDCA3, FJX1, TRIM14, EZH2, KIF18B, GINS1, PCLAF, FANCG, CTBP1, HSPA14, CPS1, NES, HPRT1, ATAD2, BIRC5, FXYD6, DTL,
CDC6, MYBL1, CDK1, GTSE1
